Organism: Homo sapiens
Source: Enrichr library LINCS L1000 Chem Pert
Set type: genes differentially expressed after treatment with a drug or compound
Resource: https://clue.io/

Up-regulated or higher (42):
AKAP13, AKR7A3, AOX1, AP2S1, ARFGAP1, ARID1A, ATN1, AURKA, BBS9, BHMT2, BIRC7, BRD3OS, CALM1, CAPN10, CASKIN2, CD8B, CENPN, COPZ2, CPNE6, CRIM1, CRTC3, CRY2, CYP2E1, DBH, DPF2,
ERLIN1, FBXO9, FLAD1, FUBP1, GABBR1, GYS1, HBB, ITCH, LEPR, NOP14-AS1, NR0B1, NR0B2, PGGT1B, RAB11FIP2, RARB, ZNF10, ZNF862

Down-regulated or lower (23):
ADGRE5, AKAP13, APBA1, ARIH1, ASXL2, BCAM, C1orf35, CASP1, CCNC, DPT, HSPH1, KCNA2, KNL1, LPGAT1, MELK, MLEC, NPEPL1, OXA1L, PKLR, POU3F1, REEP4, RPA1, SLC14A2

Gene list: CPC019 A375 6H-BRD-K65904652-10.0
